Compound: 16-phenyltetranorprostaglandin E2
Species: Homo sapiens
Database: DSigDB
Evidence: expression signature from Connectivity Map microarrays

Down in PC3 cells (5):
CCN2 F2RL1 FH PTX3 RRM1

Up in PC3 cells (15):
- AKAP12 (A-kinase anchoring protein 12)
- CD24 (CD24 molecule)
- CD55 (CD55 molecule (Cromer blood group))
- CEMIP (cell migration inducing hyaluronidase 1)
- CTH (cystathionine gamma-lyase)
- GPRC5A (G protein-coupled receptor class C group 5 member A)
- IL33R (interleukin 33 receptor)
- ISG20 (interferon stimulated exonuclease gene 20)
- MAP7 (microtubule associated protein 7)
- PITPNC1 (phosphatidylinositol transfer protein cytoplasmic 1)
- PTGES (prostaglandin E synthase)
- PTHLH (parathyroid hormone like hormone)
- S100P (S100 calcium binding protein P)
- SMOX (spermine oxidase)
- STC1 (stanniocalcin 1)
